Gene set: Diammonium Glycyrrhizinate_Hs 766T
Species: Homo sapiens
Database: Harmonizome dataset Tahoe Therapeutics Tahoe 100M Perturbation Atlas
Description: Diammonium Glycyrrhizinate perturbation in Hs 766T cell line (Tahoe Therapeutics)
Set type: drug perturbation
Association: gene-drug perturbation associations by differential expression of gene following drug perturbation
Measurement: gene expression by RNA-seq

Increased expression (100):
- MT2A (metallothionein 2A)
- B2M (beta-2-microglobulin)
- NDRG1 (N-myc downstream regulated 1)
- LMO7 (LIM domain 7)
- STC1 (stanniocalcin 1)
- PDE4D (phosphodiesterase 4D)
- RPL11 (ribosomal protein L11)
- TIMP3 (TIMP metallopeptidase inhibitor 3)
- IFITM1 (interferon induced transmembrane protein 1)
- IFITM3 (interferon induced transmembrane protein 3)
- RPL37 (ribosomal protein L37)
- FTL (ferritin light chain)
- RPS12 (ribosomal protein S12)
- CD55 (CD55 molecule (Cromer blood group))
- RACK1 (receptor for activated C kinase 1)
- RPS19 (ribosomal protein S19)
- ALCAM (activated leukocyte cell adhesion molecule)
- RPS6 (ribosomal protein S6)
- FTH1 (ferritin heavy chain 1)
- RPL21 (ribosomal protein L21)
- RPL37A (ribosomal protein L37a)
- RPL26 (ribosomal protein L26)
- RPS3 (ribosomal protein S3)
- RPL31 (ribosomal protein L31)
- KLF5 (KLF transcription factor 5)
- TPT1 (tumor protein, translationally-controlled 1)
- RPL12 (ribosomal protein L12)
- RPL30 (ribosomal protein L30)
- CSTB (cystatin B)
- RPL36 (ribosomal protein L36)
- RPL23 (ribosomal protein L23)
- RPS27 (ribosomal protein S27)
- HSP90AA1 (heat shock protein 90 alpha family class A member 1)
- RPS17 (ribosomal protein S17)
- MT1E (metallothionein 1E)
- RPLP1 (ribosomal protein lateral stalk subunit P1)
- RPL3 (ribosomal protein L3)
- IFI27 (interferon alpha inducible protein 27)
- RPL35 (ribosomal protein L35)
- PPDPF (pancreatic progenitor cell differentiation and proliferation factor)
- RPL35A (ribosomal protein L35a)
- RPS13 (ribosomal protein S13)
- RPS4X (ribosomal protein S4 X-linked)
- RPL7 (ribosomal protein L7)
- RPS8 (ribosomal protein S8)
- PDLIM5 (PDZ and LIM domain 5)
- ANGPTL4 (angiopoietin like 4)
- SLC35F3 (solute carrier family 35 member F3)
- RPL17-C18orf32 (RPL17-C18orf32 readthrough)
- RPS14 (ribosomal protein S14)
- HLA-B (major histocompatibility complex, class I, B)
- IGFBP6 (insulin like growth factor binding protein 6)
- MTSS1 (MTSS I-BAR domain containing 1)
- HLA-A (major histocompatibility complex, class I, A)
- CALB1 (calbindin 1)
- TGM2 (transglutaminase 2)
- RPL9 (ribosomal protein L9)
- PSMA7 (proteasome 20S subunit alpha 7)
- IFI44L (interferon induced protein 44 like)
- SH3BGRL3 (SH3 domain binding glutamate rich protein like 3)
- SCD (stearoyl-CoA desaturase)
- ST3GAL6 (ST3 beta-galactoside alpha-2,3-sialyltransferase 6)
- MEGF6 (multiple EGF like domains 6)
- CDKN2A (cyclin dependent kinase inhibitor 2A)
- HMGA1 (high mobility group AT-hook 1)
- PRSS23 (serine protease 23)
- ATP5F1E (ATP synthase F1 subunit epsilon)
- MRPS6 (mitochondrial ribosomal protein S6)
- TPI1 (triosephosphate isomerase 1)
- RAD51B (RAD51 paralog B)
- RPS15A (ribosomal protein S15a)
- SLCO4A1 (solute carrier organic anion transporter family member 4A1)
- UQCRB (ubiquinol-cytochrome c reductase binding protein)
- PCDH1 (protocadherin 1)
- RPL13A (ribosomal protein L13a)
- RPLP0 (ribosomal protein lateral stalk subunit P0)
- ATP5MK (ATP synthase membrane subunit k)
- RPL27 (ribosomal protein L27)
- ZMIZ1 (zinc finger MIZ-type containing 1)
- INTS6 (integrator complex subunit 6)
- IFI6 (interferon alpha inducible protein 6)
- HERC4 (HECT and RLD domain containing E3 ubiquitin protein ligase 4)
- ZBTB7A (zinc finger and BTB domain containing 7A)
- RPL34 (ribosomal protein L34)
- PHLDB2 (pleckstrin homology like domain family B member 2)
- RPL18 (ribosomal protein L18)
- LAMA5 (laminin subunit alpha 5)
- SLC2A1 (solute carrier family 2 member 1)
- EGR1 (early growth response 1)
- S100A11 (S100 calcium binding protein A11)
- CST3 (cystatin C)
- TMSB10 (thymosin beta 10)
- TMBIM1 (transmembrane BAX inhibitor motif containing 1)
- THBD (thrombomodulin)
- DSPP (dentin sialophosphoprotein)
- ISG15 (ISG15 ubiquitin like modifier)
- DHFR (dihydrofolate reductase)
- TAPBP (TAP binding protein)
- SIGIRR (single Ig and TIR domain containing)
- ENO2 (enolase 2)

Decreased expression (100):
FLNB, GAPDH, ENO1, AHNAK, HSP90B1, CD44, UBC, HSPA5, ITGA6, CANX, NAMPT, ERC2, EMP1, MYOF, MYH9, ANXA2, KRT17, MBNL1, ASPH, CLU, ARL6IP1, ARFGEF2, CALU, FOXO1, ITGA2,
PLAT, BCL2L1, CTNND1, PTK2, KTN1, DOCK5, RBM39, APLP2, ANLN, NEK7, RICTOR, NFAT5, CD99, POTEF, SERINC3, FOXP1, ITCH, CTNNA1, MACF1, GOLGA4, CALR, OGA, SEC31A, NCOA3, NRG1,
SPAG9, TOP2A, UBE2V1, CAV1, PRELID2, STAU1, COPB1, LAMC1, ASAP1, KDM3A, LNPEP, LMNA, TOP1, DHRS3, DPYD, PDIA3, UBE2H, NF1, TSC22D1, CUL4B, ANKRD33B, EPB41L1, ANXA1, PTMA, ACTN4,
JMJD1C, RPS27A, POLR2A, ITGB1, SMAD3, PGK1, ALDH3A1, TPX2, MYO10, GLG1, LDHA, DIDO1, CAPRIN2, NUCKS1, SEMA4B, ARHGAP29, NPM1, PKM, TBL1XR1, TRIO, KIAA1217, GPRC5A, TPM4, RTN4, CAPN2
